Set: CPC008 PC3 6H-ncgc00184834-01-10.0
Species: Homo sapiens
Database: Enrichr library LINCS L1000 Chem Pert
Set type: genes differentially expressed after treatment with a drug or compound
Resource: https://clue.io/

Up-regulated or higher (23):
- COPS8 (COP9 signalosome subunit 8)
- PRKCI (protein kinase C iota)
- ASGR1 (asialoglycoprotein receptor 1)
- KIF5C (kinesin family member 5C)
- TUBB6 (tubulin beta 6 class V)
- TARBP1 (tRNA guanosine 2 -O-methyltransferase TARBP1)
- ANKRD34C (ankyrin repeat domain 34C)
- CTC1 (CST telomere replication complex component 1)
- TCF12 (transcription factor 12)
- AKR7A2 (aldo-keto reductase family 7 member A2)
- ADCY9 (adenylate cyclase 9)
- GYG2 (glycogenin 2)
- KCND3 (potassium voltage-gated channel subfamily D member 3)
- EGLN1 (egl-9 family hypoxia inducible factor 1)
- CEND1 (cell cycle exit and neuronal differentiation 1)
- COPS7B (COP9 signalosome subunit 7B)
- CNOT8 (CCR4-NOT transcription complex subunit 8)
- DECR2 (2,4-dienoyl-CoA reductase 2)
- LHCGR (luteinizing hormone/choriogonadotropin receptor)
- LILRB3 (leukocyte immunoglobulin like receptor B3)
- CLCN4 (Cl-/H+ antiporter 4)
- ALDH1A3 (aldehyde dehydrogenase 1 family member A3)
- C2CD2L (C2CD2 like)

Down-regulated or lower (34):
- ACTL7A (actin like 7A)
- AFF1 (ALF transcription elongation factor 1)
- ARHGAP28 (Rho GTPase activating protein 28)
- ARHGAP35 (Rho GTPase activating protein 35)
- ASMT (acetylserotonin O-methyltransferase)
- B4GALT4 (beta-1,4-galactosyltransferase 4)
- BCR (BCR activator of RhoGEF and GTPase)
- CCR9 (C-C motif chemokine receptor 9)
- CD6 (CD6 molecule)
- CLDN7 (claudin 7)
- CNPY2 (canopy FGF signaling regulator 2)
- CRBN (cereblon)
- DUSP3 (dual specificity phosphatase 3)
- FAM149B1 (family with sequence similarity 149 member B1)
- FXYD7 (FXYD domain containing ion transport regulator 7)
- GABRP (gamma-aminobutyric acid type A receptor subunit pi)
- HDC (histidine decarboxylase)
- HLA-DMA (major histocompatibility complex, class II, DM alpha)
- IGF2R (insulin like growth factor 2 receptor)
- NNT (nicotinamide nucleotide transhydrogenase)
- NOS3 (nitric oxide synthase 3)
- NUSAP1 (nucleolar and spindle associated protein 1)
- SH3BP5 (SH3 domain binding protein 5)
- STAT5B (signal transducer and activator of transcription 5B)
- TDRD3 (tudor domain containing 3)
- ZNF783 (zinc finger protein 783)
- ZNF79 (zinc finger protein 79)
- ZNHIT1 (zinc finger HIT-type containing 1)
- ZNHIT2 (zinc finger HIT-type containing 2)
- ZNHIT6 (zinc finger HIT-type containing 6)
- ZPBP (zona pellucida binding protein)
- ZRSR2 (zinc finger CCCH-type, RNA binding motif and serine/arginine rich 2)
- ZSCAN12 (zinc finger and SCAN domain containing 12)
- ZYX (zyxin)
